Organism: Homo sapiens
Source: Enrichr library Sciplex Drug Perturbation Signatures 2025
Set type: genes differentially expressed after treatment with a drug or compound
Resource: https://jaspar.elixir.no/

Up-regulated or higher (499):
ABCC1 ABCC2 ABHD18 ABTB2 ABTB3 ACOT7 ACSS2 ACTN4 ADAM17 ADAM23 ADAM9 AFF1 AFF4 AHNAK2 AKR1B1 AKR1B10 AKR1C1 AKR1C3 AKT1S1 ALCAM ALDH1A1 ALDH3A1 ANKRD28 ANXA4 AOPEP
APEX1 APLP2 APP APPBP2 ARHGAP12 ARHGAP18 ARHGAP24 ARHGEF11 ARL15 ARMC9 ARPC5 ARRDC1 ARSG ASAH1 ASAP1 ASB7 ATG2A ATMIN ATOSA ATP1B1 ATP6V0A1 ATRAID ATXN7 AUTS2 BAX
BBS9 BCAR3 BCAS1 BCAS3 BCL2L1 BCLAF1 BICDL1 BMPR1A BMPR2 BOD1L1 BRMS1L BRWD1 BRWD3 BSG BTBD9 BTRC CA12 CADM2 CALM1 CAMK2G CAMSAP2 CAPN2 CASD1 CAVIN1 CBR1
CC2D1A CCND3 CCNI CD99L2 CDIPT CDPF1 CDR2 CEACAM6 CELSR2 CENPB CEP97 CERT1 CHD6 CHD9 CHORDC1 CIZ1 CLCN7 CLN8 CLPTM1 CLU CNNM1 CNTN1 CNTNAP3B COL4A5 COPB1
COX4I1 COX6C COX8A CPEB2 CREBRF CSDE1 CSGALNACT2 CST3 CTNNA3 CTNND2 CTPS1 CTSC CTSD CXXC1 CYB5B CYFIP1 CYFIP2 CYRIB D2HGDH DCDC2 DCLK2 DERL2 DGKG DGLUCY DHCR7
DIPK1A DMXL1 DMXL2 DNASE2 DNMT3A DOCK11 DPY19L4 DSTN ECHDC1 EDARADD EEF2 EGFR EHD2 EIF4G3 ELF3 ELOVL6 ENO1 ENTPD6 EPB41 EPB41L1 EPB41L4A EPHX1 ERC2 ERGIC1 EXOC1
EXOC6B EYA4 FADS2 FAM234A FAT1 FAU FBH1 FBXL2 FBXO38 FCHO2 FDFT1 FDPS FDXR FHIT FKBP11 FOXN3 FTH1 FTL G6PC3 GAPDH GBE1 GCLC GCLM GCNT2 GCNT3
GDF15 GFM2 GIPC1 GLB1 GNA13 GOLGA3 GOLGB1 GOLPH3 GPC1 GPS2 GPX2 GRAMD1B GRB2 GRK5 GSK3B GSTP1 GULP1 HEXA HEXIM1 HIPK2 HIVEP3 HMGA1 HMGCS1 HNF1A HSD17B12
HSD17B14 HUWE1 IGSF11 IMMP2L INO80D INTS3 INVS IP6K2 IRF2BP2 ITFG1 ITGB5 ITM2C ITPA JAK1 JAZF1 JUP KANTR KDM4C KHDC1 KIAA0319 KIAA0319L KIDINS220 KIF3C KRT18 KRT19
KRT8 LACTB2 LAMTOR1 LARP4 LARP4B LITAF LNX1 LONP2 LPP LRCH3 LRMDA LTAP1 LYRM7 M6PR MACF1 MAGI3 MAML3 MANBA MAST2 MDM2 MEGF9 MGST3 MIA3 MICU1 MINK1
MKLN1 MLPH MROH1 MRPL13 MRTFA MSI2 MUSK MYO1B MYO5A MYO9A MYOF N4BP2L2 NACC2 NAGLU NCKAP1 NCOA2 NDUFB4 NEBL NFAT5 NFE2L2 NFIA NFKBIA NHERF1 NIBAN2 NIPSNAP1
NLK NME1 NPEPPS NQO1 NRG1 NSD1 NSDHL NUCB1 NUDT5 NXPE3 OSGIN2 OXNAD1 PANK3 PAPPA PARD3B PARD6B PEPD PFN1 PHF14 PHF20L1 PHGDH PIK3C2A PITPNM2 PJA2 PKM
PLCH1 PLCL2 PLCXD3 PLD3 PLEC PLPP1 PLS3 PNRC1 POLH POLR2L PPARA PPIB PPM1D PPM1H PPP4R3A PRKAR1B PROC PROCR PRSS23 PSMD2 PSMD8 PSPC1 PTBP3 PTGR1 PTPRA
PTPRS QKI QSOX1 RAB10 RAB29 RABGAP1 RACK1 RASSF3 RBFOX3 RBM15 RBM20 RBM47 RCC1L REV3L RHOBTB3 RNASEK RNF216 RNF217 RNF43 RNGTT RPGRIP1L RPL13A RPL27 RPL30 RPL31
RPL36 RPL37A RPL39 RPLP1 RPS11 RPS12 RPS15 RPS16 RPS17 RPS19 RPS24 RPS27L RPS3 RPS6KB1 RPSA RSPO3 RTN3 RTN4RL2 RUSC2 S100A10 S100A4 S100A6 SAMD5 SAMHD1 SCARB1
SCD SCUBE2 SEMA3A SEMA3C SEPHS2 SEPTIN9 SERF2 SERPINB6 SERTAD2 SESN2 SFTPA2 SIL1 SKAP2 SLC25A1 SLC2A6 SLC35F3 SLC38A10 SLC38A6 SLC39A6 SLC7A5 SLIT3 SLU7 SMIM14 SNAP29 SND1
SNX4 SPACA6 SPAST SPATS2L SPG21 SPIRE1 SQSTM1 SRC SRGAP2 SSH1 SSH2 SSR1 SSR4 ST3GAL2 ST3GAL3 ST8SIA4 STAT1 STC2 STIM1 STX8 STXBP1 SUPT3H SUPT5H SUSD6 SYNE2
SYT1 SYTL2 TANC2 TAOK3 TBC1D4 TCP11L1 TESK2 TEX264 TFAP4 TFPI2 TGFB2 TGFBR3 TGFBRAP1 THSD4 TM4SF20 TMCC1 TMED10 TMEM131 TMEM192 TMEM43 TMSB10 TMTC2 TNS3 TOM1L2 TPD52L2
TPST1 TRAPPC1 TRAPPC3 TRERF1 TRIO TRIP12 TRPM7 TSC1 TSTD2 TTC17 TTC19 TULP4 TXLNA TXNRD1 UBA3 UBA52 UBAP2L UBE2H UBE2R2 UBE3D UBL4A UBOX5 UCP2 UGDH UNC93B1
URM1 USP49 VAC14 VDAC3 VMP1 VOPP1 VPS13C VPS13D VRK3 VTI1A WDFY1 WDR6 WDR70 WDSUB1 YWHAB ZBTB4 ZDHHC5 ZER1 ZFP36L1 ZMAT3 ZMAT4 ZNF346 ZNF609 ZNRF1

Down-regulated or lower (500):
SMARCA4, CSNK1A1, MUC5B, PHIP, RHPN2, DDX46, WWOX, HDAC8, MTUS1, SPATS2, PRR11, POGZ, TPR, ASPH, PTK2, SNAP25, RIN2, BAIAP2L1, HNRNPC, RAD21, LIN52, SMURF2, NCOA3, GPBP1, CENPE,
HECW1, NCOA7, CHD1L, HELZ, EFNA5, BRD4, ASPM, KPNA2, GPCPD1, PRKCSH, TCF25, SAE1, KIF4A, KIF14, STT3B, BLTP1, DAG1, EMSY, AKT3, MAP3K2, PAQR5, C2CD5, SPIDR, EIF2S3, DNAJC2,
FOXP1, MIS18BP1, NR4A1, INTS7, DNA2, DIAPH2, SLC25A21, USP47, SNRNP70, SRRM1, FAM107B, SPPL2A, PRPF3, ACSL3, SMC4, OPA3, CNTLN, KNTC1, COLGALT1, INO80, SLC39A11, FBL, FAF1, HNRNPUL1, SPOP,
WDR62, RAB11FIP1, ARHGAP26, CSGALNACT1, CENPP, SLC39A9, MIER1, DCAF7, ARID1B, TASP1, PBX1, LPGAT1, ARHGAP5, PARD3, TP53, TRAF3, BIRC6, AGPAT5, GOLM1, SLC12A2, SLC23A1, PON2, PDE4B, KIF18A, KCTD1,
CDK13, CDC27, PDIA4, MYO1D, GDI2, CACNA1D, AKAP9, DLG1, IMMT, NFIB, PDLIM5, PRKDC, PUM2, ZBTB38, RAI1, LUC7L3, XIAP, PEX14, PRRC2C, EXT1, DSG2, PPP1R12A, EIF4G1, SRPK1, IQSEC2,
BUB1, ANK3, VCL, PRKCA, PMM2, AGO2, TM4SF4, TM4SF1, PDS5A, TC2N, ATG10, DYM, SLC20A2, WWC1, DNAJC5, ZNF124, WWP2, NDC1, NUP107, AKAP13, MPRIP, GEN1, NCAPD2, FN1, PDE10A,
CLNS1A, PRC1, SLC9A7, FBXO11, ARHGAP11B, KRT81, GNG12, VPS54, POTEF, HGD, PKP4, PIAS1, ACAP2, CYSTM1, MELK, EZR, ATRN, BRIP1, MED13L, SNRNP200, COP1, MIA2, IGF1R, PDE4D, CAMKMT,
UBTF, SNRPD2, ANXA2, SNX24, DENND5B, ZNF518A, KIF13B, RNF19A, KIF18B, BAZ1B, ANKRD27, KIF13A, NEO1, EHBP1, PAICS, PMEPA1, FGA, ANXA1, CEP112, TSR1, SMARCC1, FNDC3A, GPHN, CUX1, NDUFAF2,
EIF3H, DENND1A, CTNNA1, BICC1, KYNU, WWP1, AK1, THADA, RPN2, DCP1A, KLF5, SIPA1L3, RBL1, CMSS1, RAD51B, NCAPG2, USP34, TRA2A, TPX2, VRK2, PTBP2, BRCA2, THSD7A, RPS5, GABPB1,
CMIP, HECTD1, POLA1, MRPS34, HDGF, MAP3K20, NUP155, AP2B1, YWHAQ, IPO7, PAAF1, ELF2, CKAP4, PPP5C, MDN1, DHRS3, RPL29, ABCC3, DDX50, GPATCH2L, SRRM2, TUBB, CRK, UBXN4, RAB7A,
TUBA1B, ENSA, QRICH1, PSD3, CEP350, MCM10, MAP1B, GSR, PREPL, TMPO, TUBB4B, STIL, HACD3, KIAA0232, TMEM165, GINS1, EIF3A, TPM4, KANSL1, RPS2, UBE2K, SPPL3, ADD3, SLC3A2, PDIA6,
LARP1B, PUS7, NAP1L1, AAK1, CRIM1, SOCS4, PPP3CA, BMPR1B, MYO1E, FANCI, BIRC5, GMDS, FNDC3B, ATP2B1, SMCHD1, ACER3, CD55, SLC7A11, PSMD14, POU2F1, SLTM, USP40, HNRNPU, HSPA9, WDHD1,
DDX56, ACBD6, CTPS2, CHD7, NOLC1, LRRFIP1, PARN, LMNA, IPO11, DLGAP3, RSF1, ANKIB1, AKAP10, STK38, UBE2E2, WWTR1, EXT2, NR2C1, DAND5, PSMD11, APBB2, DAPK1, PPP6R2, DDX39B, PLAUR,
DLGAP5, CEP128, R3HDM1, TAF1, PRPF8, ZSWIM6, SBNO1, TCF12, DNAJC7, RPL23, UBA6, YWHAE, SRGAP1, MACROH2A1, PACSIN2, USP14, RPTOR, NCOR1, CEP192, SF3B1, CDC25C, MICAL3, RAB33B, NUP98, JPT1,
DHDDS, GABRB3, CSNK2A2, IQCJ-SCHIP1, GPATCH8, SPTBN1, NUCKS1, ANP32B, NR3C1, OGA, USP9X, MYO19, ATAD2, LUC7L, RABL6, RPH3AL, PABPC1, WDR12, NRF1, PTPRM, THRB, FANCD2, PLA2G4A, CP, IL15,
SYNRG, FOXK1, TBC1D8, ECT2, SH3D19, SFXN5, MCM8, LRIF1, MPHOSPH9, MYO10, VPS13A, SRSF4, TNRC6B, MUC5AC, HM13, PER2, LGR4, TOP2A, SENP6, DCBLD2, MPG, ECPAS, LIMCH1, RAD18, ITGB1,
RHOBTB1, EWSR1, VIM, NSD2, CD81, ATP2A2, PDE8A, IPO9, B4GALT1, MKI67, GLG1, CBX5, DIAPH3, PDE1C, ARIH1, FOSL1, RSBN1L, ITCH, SKIL, DOCK5, GPRIN3, CHST11, LCLAT1, PSMF1, CLMN,
AKAP12, RFWD3, TJP1, VKORC1L1, RRBP1, FLVCR1, HSPD1, TET3, MAP4K4, TASOR2, SNX6, VCP, PBX3, TUT7, CD151, RAB1A, PLEKHA7, TM9SF3, ZNF207, WDR43, KANK1, MAP4K5, ARHGAP17, DDX42, PAFAH1B1,
XRCC6, SMAD6, HIP1, CCDC91, ROBO1, PDE3A, KIF11, NUP210, MED13, DPY19L3, ZFR, HEATR1, LRRK1, SMAD5, ATAD5, PCDH9, POLK, CENPF, TOM1L1, LAMB1, NCOR2, CCDC137, TMOD3, PLD5, FAF2,
EML4, SCAF11, FOXM1, KNL1, HP1BP3, ARHGEF28, RTTN, ATG14, HSP90B1, FILIP1, ELL2, CKAP5, ACTG1, RALGAPA2, NUP160, ADNP, USP32, COL27A1, SLC25A13, BRCA1, JMJD1C, TMEM51, TASOR, MRPS27, TNRC6A

Set: A549 ENMD-2076 L-TARTARIC ACID 1ΜM 24H
